Organism: Homo sapiens
Source: Harmonizome dataset CMAP Signatures of Differentially Expressed Genes for Small Molecules
Set type: small molecule perturbation
Association: gene-small molecule associations by differential expression of gene following small molecule perturbation
Measurement: gene expression by microarray

Increased expression (100):
ATN1, RUSC2, NR3C1, ARTN, BUB1, DNM3, ALDH1L1, OGFOD2, SPTB, ATAT1, HSD17B14, CHST3, ZSWIM1, PRB4, ZNF230, DTNB, JAK3, PRLR, COPA, OAS2, SDC2, WAS, TOP6BL, ELN, MOCS1,
TNFRSF4, RASAL1, ERCC2, MLXIP, COPZ2, ZNF639, SLC11A1, WDR55, ZMIZ2, ADRA1A, NFKB2, IGFBP5, PCDHB11, CTNS, VAMP1, GPR157, ARC, C10orf95, ING2, ADGRA2, TRA2A, STIM1, LPCAT4, SRSF7, VCAN,
SPRED2, CNTN1, ARVCF, CNGB3, TGFB2, DNMBP, KLHL25, CD58, TMX4, TTYH1, IRF4, RASA3, PACS1, S100A9, TOP3B, GYG2, HIC2, LUZP4, HROB, ZFP36L2, MST1L, UPF3A, CRLF2, POU4F1, SCNN1G,
ARL4C, HERC5, PAIP2B, SYNC, CLCN7, SDHD, PICK1, NEUROD1, LOXL3, OSBPL10, LRP4, IDUA, TMOD2, S100A8, ICA1, SARM1, SLN, SMURF1, NRTN, PIEZO2, FZR1, PLA2G6, TAF6L, CD48, HR

Decreased expression (99):
KLRG1, APBB3, H4C5, SOX3, PLCD1, F2R, CUZD1, KBTBD11, SPINK4, GNA12, TSPAN15, SLC68A1, GRB7, CDK3, GNG4, ACTG2, RAB30, EPPK1, WLS, MUL1, SLC12A6, RNF2, CRYBB2P1, PRR14L, ZBTB3,
METTL2B, ARHGDIG, MT1H, ZFP30, TGS1, TMA16, DRC9, C3, RPGR, MGC12488, ABI3BP, CRADD, HP1BP3, BBS10, BACE1, ASIC3, PROS1, F3, MACF1, RFNG, PARG, AMT, NOS1AP, LRCH3, DNAJA4,
LSM14B, DIXDC1, RBL1, B4GALT2, MAB21L4, ACADS, KDM8, MAN2C1, RPL13P5, DMTN, DAPP1, PHEX, OSMR, GPRIN2, SIRT6, NRGN, TMEM183A, VPS54, INPP1, NRSN2, PGP, ZNF134, CHST8, MFAP2, PER3,
HOXC5, NXPE3, DNALI1, RAB3A, ZDHHC18, YY2, ALG12, PIM2, MRPL44, PNPLA6, TAOK1, PLXNA3, CENPO, FFAR2, SLC16A10, NLRX1, DECR2, GNE, CNNM1, CAMK4, SCAI, CAMTA2, CFD, PHF14

Gene list: cyclizine-2880
